Markers Of Principal Sensory Nucleus Of Trigeminal Nerve In Pontine Tegmentum PMID22996553
Homo sapiens, Enrichr library HDSigDB Human 2021

Study: PMID:22996553
Set type: gene signatures collected for Huntington's disease research
Resource: https://www.hdinhd.org/

Genes (66):
ALDH1A3 ANKRD34B ARPP21 ARSJ BCL11A BCL11B CBLN1 CDH3 CNGA3 COL4A3 COL4A4 CRACR2A DACT2 DAO DCLK3 DDX60 DEFA5 DEFB1 DENND2D DNAI3 DOK7 DRGX DUS1L EBF1 EBF3
ESM1 F2RL2 FER1L4 HAPLN1 HOMER1 IFI44 IFI44L IFIT3 ISG15 KCNAB3 KRT17 LGR6 LHX2 LRCOL1 MDGA1 MEI1 MYO15A MYOZ3 NEUROD1 NRN1 NTNG1 PARP9 PLAGL1 PRKG2 PTAFR
PVALB SFRP1 SIPA1L2 SLC17A6 SLC47A1 SLC47A2 SLC6A7 SP6 SPNS3 STAC2 STAT1 TCIRG1 TFCP2L1 TLX3 TRPC5 XAF1
